Gene set: BRD-A25687296_EMETINE_A375_6.0_h_10.0_um
Species: Homo sapiens
Database: Harmonizome dataset LINCS L1000 CMAP Signatures of Differentially Expressed Genes for Small Molecules
Set type: small molecule perturbation
Association: gene-small molecule associations by differential expression of gene following small molecule perturbation
Measurement: gene expression by L1000 assay

Increased expression (83):
SLC16A6, DDIT3, CHIC2, JUN, MTF2, RGS13, HBEGF, H2BC9, H2BC4, RASGRP1, SPRY1, DUSP1, CYP1A1, ANXA3, ISG15, NGRN, GSTM3, IFITM1, EGR3, SCYL3, DUSP5, RNMT, NR4A2, PMM2, CDKN2AIP,
ISG20, FOS, PTBP2, HES1, CCNL1, NFKBIA, RGS2, CGA, XIST, KDM5B, NLRP2, ZNF586, PPP1R15A, H2BC12L, PLK2, IFI27, SRSF7, ATF3, IER2, CXCL8, TOGARAM1, TFPI, AZGP1, CCL20, RIGI,
PSPC1, F2RL1, TKTL1, TIPARP, CITED2, CCL2, CCN1, TSC22D1, CLK4, H1-2, EGR1, H2AC6, BIK, H2BC8, H4C8, NR4A1, H2BC6, NR4A3, POLG2, MCL1, KIAA0753, IER3, SLC38A1, 1060P11.3, JUNB,
IFRD1, FOSB, SOX9, SNAPC1, DUSP6, PHLDA1, IRF7, H2BC5

Decreased expression (74):
TMEM97, WSB2, TSPYL5, FKBP9, COL4A1, MTDH, CCND1, PTPRN2, MAP1B, ATP2A2, CAMK2N1, CPT1A, MLEC, CALM1, CAST, GNPTAB, CERK, C1QB, ABCC4, SPTBN1, TFDP1, BEX3, PSCA, FSTL1, TBC1D16,
ACOT7, B4GALT5, KIF20A, DPYSL2, LAPTM4B, INSR, BGN, IQSEC1, MTSS1, KANK2, HPGD, HSPA8, TMSB15A, ADIRF, HMGA2, CANT1, CCNF, ENO2, DAG1, ICMT, SEPTIN11, B3GNT1, TMEM109, HSPA1A, MAT2A,
APOD, PBK, DDC, MT1M, CTNNA1, SLCO2B1, CTDSPL, KCNMA1, MARCKS, CALU, SNX6, ZIC1, PIR, DEFB1, DAB2, DNAJB1, PTX3, HNRNPA0, CD163, SRGN, CXCL14, CYCS, SLC26A2, GNA11
